Organism: Homo sapiens
Source: Harmonizome dataset LINCS L1000 CMAP Signatures of Differentially Expressed Genes for Small Molecules
Set type: small molecule perturbation
Association: gene-small molecule associations by differential expression of gene following small molecule perturbation
Measurement: gene expression by L1000 assay

Increased expression (41):
- ARPP19 (cAMP regulated phosphoprotein 19)
- DLC1 (DLC1 Rho GTPase activating protein)
- GJA1 (gap junction protein alpha 1)
- FGFR3 (fibroblast growth factor receptor 3)
- AREG (amphiregulin)
- NPY (neuropeptide Y)
- STEAP1 (STEAP family member 1)
- VTCN1 (V-set domain containing T cell activation inhibitor 1)
- PRG2 (proteoglycan 2, pro eosinophil major basic protein)
- 1060P11.3
- ANOS1 (anosmin 1)
- TFAP2B (transcription factor AP-2 beta)
- WASF3 (WASP family member 3)
- LRIG1 (leucine rich repeats and immunoglobulin like domains 1)
- LCN2 (lipocalin 2)
- FRZB (frizzled related protein)
- ASPN (asporin)
- JAG1 (jagged canonical Notch ligand 1)
- MEIS2 (Meis homeobox 2)
- CXCR4 (C-X-C motif chemokine receptor 4)
- MAFB (MAF bZIP transcription factor B)
- ATP1B1 (ATPase Na+/K+ transporting subunit beta 1)
- PERP (p53 apoptosis effector related to PMP22)
- ACP3 (acid phosphatase 3)
- KRT14 (keratin 14)
- CXCL14 (C-X-C motif chemokine ligand 14)
- H2AC6 (H2A clustered histone 6)
- SFN (stratifin)
- TBC1D4 (TBC1 domain family member 4)
- CXCL9 (C-X-C motif chemokine ligand 9)
- KRT5 (keratin 5)
- COMP (cartilage oligomeric matrix protein)
- CADM1 (cell adhesion molecule 1)
- GPC3 (glypican 3)
- TUSC3 (tumor suppressor candidate 3)
- RGCC (regulator of cell cycle)
- PTN (pleiotrophin)
- DUSP22 (dual specificity phosphatase 22)
- DNAJB1 (DnaJ heat shock protein family (Hsp40) member B1)
- TMT1A (thiol methyltransferase 1A)
- SGK1 (serum/glucocorticoid regulated kinase 1)

Decreased expression (28):
AKAP12, ANKRD36B, APPBP2, BASP1, CDK12, CHD9, DLK1, DUSP3, ELANE, EMX2, FHL2, GRAMD2B, ISG15, LONP2, LYST, METRN, NT5E, PLAC8, REV3L, SCAND1, SLC24A3, SRC, TARBP1, TENT5A, TLCD3A,
TOX3, TXNL4B, ZBTB35

Set: BRD-K05549170_-666_MCF7_6.0_h_10.0_um
